Organism: Homo sapiens
Source: Harmonizome dataset Tahoe Therapeutics Tahoe 100M Perturbation Atlas
Set type: drug perturbation
Association: gene-drug perturbation associations by differential expression of gene following drug perturbation
Measurement: gene expression by RNA-seq

Increased expression (100):
- ITGA6 (integrin subunit alpha 6)
- FAT1 (FAT atypical cadherin 1)
- SLC12A2 (solute carrier family 12 member 2)
- CENPF (centromere protein F)
- POTEF (POTE ankyrin domain family member F)
- LMO7 (LIM domain 7)
- CEMIP (cell migration inducing hyaluronidase 1)
- TOP2A (DNA topoisomerase II alpha)
- ASPH (aspartate beta-hydroxylase)
- HSP90AA1 (heat shock protein 90 alpha family class A member 1)
- LDHA (lactate dehydrogenase A)
- CENPE (centromere protein E)
- PRKDC (protein kinase, DNA-activated, catalytic subunit)
- SPTBN1 (spectrin beta, non-erythrocytic 1)
- PELI1 (pellino E3 ubiquitin protein ligase 1)
- DSPP (dentin sialophosphoprotein)
- ECT2 (epithelial cell transforming 2)
- AKAP13 (A-kinase anchoring protein 13)
- SYNE2 (spectrin repeat containing nuclear envelope protein 2)
- DIAPH3 (diaphanous related formin 3)
- TPM3 (tropomyosin 3)
- CALM2 (calmodulin 2)
- ASPM (assembly factor for spindle microtubules)
- SLK (STE20 like kinase)
- TBC1D5 (TBC1 domain family member 5)
- ACTG1 (actin gamma 1)
- LGR4 (leucine rich repeat containing G protein-coupled receptor 4)
- EHBP1 (EH domain binding protein 1)
- ABHD2 (abhydrolase domain containing 2, acylglycerol lipase)
- SMC4 (structural maintenance of chromosomes 4)
- PSME4 (proteasome activator subunit 4)
- HNRNPA1 (heterogeneous nuclear ribonucleoprotein A1)
- SERBP1 (SERPINE1 mRNA binding protein 1)
- EZR (ezrin)
- LRCH1 (leucine rich repeats and calponin homology domain containing 1)
- SRRM2 (serine/arginine repetitive matrix 2)
- TUBA1B (tubulin alpha 1b)
- LRBA (LPS responsive beige-like anchor protein)
- RNF145 (ring finger protein 145)
- CALB1 (calbindin 1)
- SOX9 (SRY-box transcription factor 9)
- ERBIN (erbb2 interacting protein)
- SON (SON DNA and RNA binding protein)
- POU2F1 (POU class 2 homeobox 1)
- ITGA2 (integrin subunit alpha 2)
- AREG (amphiregulin)
- SFPQ (splicing factor proline and glutamine rich)
- TBC1D8 (TBC1 domain family member 8)
- KIF5B (kinesin family member 5B)
- CEACAM5 (CEA cell adhesion molecule 5)
- CD44 (CD44 molecule (IN blood group))
- CKAP5 (cytoskeleton associated protein 5)
- GRIN2B (glutamate ionotropic receptor NMDA type subunit 2B)
- ARL6IP1 (ARL6 interacting reticulophagy regulator 1)
- KTN1 (kinectin 1)
- HMGA1 (high mobility group AT-hook 1)
- TUBB4B (tubulin beta 4B class IVb)
- TMPO (thymopoietin)
- HNRNPA2B1 (heterogeneous nuclear ribonucleoprotein A2/B1)
- CKAP2 (cytoskeleton associated protein 2)
- MKI67 (marker of proliferation Ki-67)
- PPP3CA (protein phosphatase 3 catalytic subunit alpha)
- KLK10 (kallikrein related peptidase 10)
- ALCAM (activated leukocyte cell adhesion molecule)
- USP9X (ubiquitin specific peptidase 9 X-linked)
- TPX2 (TPX2 microtubule nucleation factor)
- FTH1 (ferritin heavy chain 1)
- SLTM (SAFB like transcription modulator)
- EIF4G2 (eukaryotic translation initiation factor 4 gamma 2)
- HSPD1 (heat shock protein family D (Hsp60) member 1)
- RNF217 (ring finger protein 217)
- TPI1 (triosephosphate isomerase 1)
- HNRNPU (heterogeneous nuclear ribonucleoprotein U)
- SMC1A (structural maintenance of chromosomes 1A)
- ANLN (anillin, actin binding protein)
- HELLS (helicase, lymphoid specific)
- PCM1 (pericentriolar material 1)
- CDK1 (cyclin dependent kinase 1)
- DOCK5 (dedicator of cytokinesis 5)
- YBX1 (Y-box binding protein 1)
- ADAM9 (ADAM metallopeptidase domain 9)
- HUWE1 (HECT, UBA and WWE domain containing E3 ubiquitin protein ligase 1)
- EHF (ETS homologous factor)
- SLC2A1 (solute carrier family 2 member 1)
- CDC42BPA (CDC42 binding protein kinase alpha)
- CLCN3 (Cl-/H+ antiporter 3)
- NPSR1 (neuropeptide S receptor 1)
- NUCKS1 (nuclear casein kinase and cyclin dependent kinase substrate 1)
- HMGB2 (high mobility group box 2)
- LDHB (lactate dehydrogenase B)
- ZNF148 (zinc finger protein 148)
- PRPF40A (pre-mRNA processing factor 40A)
- DNAJC5 (DnaJ heat shock protein family (Hsp40) member C5)
- LOC102724023 (glutamine amidotransferase class 1 domain containing 3B)
- KDM4C (lysine demethylase 4C)
- TPR (translocated promoter region, nuclear basket protein)
- PRRC2C (proline rich coiled-coil 2C)
- SVIL (supervillin)
- MYO5B (myosin VB)
- PKM (pyruvate kinase M1/2)

Decreased expression (100):
HSPA5, TPT1, HSP90B1, ATP1B1, AHNAK, TMSB10, PIGR, VCL, ONECUT3, RPL35A, NDRG1, RPL34, GPRC5A, MYO1E, RPS24, CANX, KLF5, AGR2, P4HA1, RPLP1, SLC7A11, ATXN1, KLF6, RPL26, ERRFI1,
GFPT1, ANKRD10, EPCAM, RPS25, RPL12, S100P, CD55, ANXA2, IER3, EIF1, KDM3A, ARHGAP5, PDIA4, RPS21, HDLBP, PALLD, H1-0, GCC2, RPS6, SOX4, LOC112694756, RPL23, RPL19, RTN3, AGAP1,
HERPUD1, RPL7A, EREG, ANTXR2, GNB1, TPM4, RPS19, UBC, PRELID2, POF1B, RBM39, PARP4, CCNI, RPL13A, GRB10, RPLP0, LAMB3, TAS2R14, PTPRB, RPLP2, S100A6, SLC5A3, RPS23, ERO1A, PATJ,
ARF1, RPL32, RPL4, SAMD5, GDF15, GNAS, PNISR, RPL5, RPL36A, KDM4B, FAAH2, RPL11, TRIM16, RPS11, TXNIP, FAM13A, BTG1, PPP2R5C, RPL27A, HM13, EXT1, EPC1, SERPINE2, PARD3, MYH14

Gene list: Megestrol_LS 180
Megestrol perturbation in LS 180 cell line (Tahoe Therapeutics)
